OPN5 knockdown 96h A549
Homo sapiens, Enrichr library L1000 Kinase and GPCR Perturbations

Set type: genes differentially expressed after knockdown, knockout, mutation or overexpression of the named gene
Resource: https://clue.io/

Up-regulated or higher (300):
TBX2, PRKACB, POU1F1, ELOA2, ZNF562, RANBP1, ZNF480, HRH4, TEX12, DLGAP2, LOC257152, TGFB2, GAPDHS, FAM215A, TESPA1, LOC220077, LOC79999, NUDT13, PLOD1, RND2, GHRHR, RRP8, MINAR1, DIAPH3, HAO1,
DDAH2, AKAP10, MRPS18C, ALDOC, CST8, CUL3, TUBB7P, CMKLR2, HCG9, CDKN2A-AS1, ACOX1, PCLO, GFOD1, S100A2, TPSD1, LAMB4, KCND2, TRPM3, CYRIB, NELFE, KDSR, LOC57399, ZNF232, TTC38, ZMAT5,
MTMR8, DMAC2, WNT1, NDUFB7, MTNR1A, AGBL3, CPA1, PCDH9, CSF2, PSMB10, XYLB, OR2W1, POM121L2, SPAG8, LOC647070, STAG3L1, GPR68, MFSD11, RBMS2, NRXN1, SLC24A1, EFNB1, LILRA5, DCLRE1C, NBR2,
GNG13, ERICH1, SMPDL3B, NPY2R, RPS2P45, KIF17, TRAV8-3, DHDDS, C5AR2, GPR45, OR7E87P, GLTP, SLC19A4P, RUFY1, DHX58, LRRTM2, CFDP1, FAM106A, IL19, PARP11, PRO2012, BPESC1, PIGB, FETUB, SPATA6L,
CLDN14, BEAN1, STAM2, CREG1, LZTS1, ZNF500, MC3R, PRKN, NPHP4, TPST1, ADRA1A, WNT3, GPR4, EIF5B, BRINP2, PSMD5, ATP6V1B1, IDH1, MRPL22, PTK6, SGSM3, EDA, PCDHB17P, CC2D1A, CBLC,
CHRND, RYBP, FCN2, JHY, IGLV4-60, FMNL1, F2RL3, FAM204A, MAPK4, AMZ2, PYY2, IBA57, EPCIP, CTC1, BPNT1, FAM182B, ZSWIM1, MAGEB4, TEP1, GCM1, PEMT, MYO7B, PGK1, ACTR6, KCNJ4,
ZBTB39, SCO2, ZNF75D, SLC30A4, TMEM231, KNL1, DYNC1I2, FOXF2, METTL5, MYL4, CTAG2, ATP7A, GNRHR, TFB2M, SEPTIN11, OR1A2, ADRA1B, OPRL1, VPS50, ERC1, LINC01711, LOC157562, FASTKD4, VSX1, IRAK4,
ANGEL2, KRTAP9-9, RBMXL2, CATR1, GRIN2C, SLC5A7, BMX, BOK, LOC100294145, KCNA4, H2AC15, FNTA, ADGRG3, SS18L1, TBX4, PSPN, ERAP2, FSTL4, FOXK2, NPHP1, RNF24, APC2, TRIP4, HDLBP, GRIK1,
ZC3H4, C10orf95, RPL23AP7, MAGED2, HEXA-AS1, GATB, MBD5, CCDC40, B3GALT1, JAK3, S1PR5, NSUN7, NR2C2, SUCLG1, MRPL58, TRMT44, IFNA6, PLCH1, SNHG14, PPARGC1A, BABAM1, ZNF3, RING1, PFDN6, UFD1,
PHLPP1, RALYL, EEF2KMT, DNAAF1, PBOV1, ZNF484, ERCC8, SYNE1, CEBPD, MPIG6B, MAML3, THRB, CFAP410, RGSL1, KIR2DS4, TAPT1, RARS2, KRTAP4-7, HOXD11, PIN1, ENTPD7, ZNF493, ULBP1, ZFP36L1, GPR88,
RFX1, CRACDL, TSHB, PLA2G2E, MAP1A, CDCA4, SDHD, UBE2O, PCDHA5, MASP1, CINP, IGSF9B, KLHL1, PPIEL, XIAP, ARHGAP32, GART, TPM1, GATA2, MCAT, GALR2, ZFTRAF1, PPARA, CASS4, ATXN2,
ZNRF4, TEAD3, PCDHA6, DIAPH2-AS1, MMP10, LINC00588, PAMR1, SERPINA10, SIM1, EXOG, TBXA2R, MRNIP, DBN1, POFUT2, ST7L, TRIT1, SPATA1, MPRIP, SYN3, PSD3, FSCN2, LINC00837, RPL13P5, MASP2, BLTP3B

Down-regulated or lower (300):
ACE, ADAM15, ADAM20, ADAM30, ADRB2, AKAP7, ANKRD2, ANKRD28, ANXA2, ANXA2P1, APEX1, ARF6, ARHGEF17, ARK2N, ARPC5L, ASF1B, ASIC1, ATAD3A, ATF6B, ATP8B2, AVP, B3GNT4, BACH1, BICDL1, BRF1,
C1orf159, CA14, CABP2, CALM2, CAPN10, CARD10, CARD14, CASQ1, CCDC134, CCDC9, CCL24, CCNT2, CCR1, CCSER2, CCT2, CDC7, CDK2, CDKAL1, CHRD, CHRNA2, CIB2, CLDN11, CLSTN1, CLTA, CNOT2,
COL7A1, COMMD10, CORO7, COTL1, CRCP, CRTAP, CRYGC, CSNK1G2, CTNNA3, CYB561D2, DCAF1, DHRS12, DKFZP434A062, DMP1, DNAJB12, DPPA4, DUX1, ECEL1, EIF2B1, EIF5, EIF5A2, ELK1, ELK4, EML4, EPN3,
F2RL2, FAM124B, FBXO40, FCHSD2, FGF6, FLJ11710, FOXM1, FUT2, GABPA, GCFC2, GFRA3, GMEB2, GNB1L, GOLGA8G, GPC4, GPR135, GPR137, GSK3A, GSTT4, GTF3C2, H2AP, H2BC13, H2BC14, H3C2, HAAO,
HAUS5, HGH1, HHAT, HIC1, HIVEP3, HLA-DOA, HMGB1, HMGB3P1, HMGCS1, HOXB13, HROB, HSBP1, HTR3B, IFNGR2, IGHG1, IHH, IL16, IL17RC, IL3, IL36A, IPO8, ITSN2, KANSL2, KDM4D, KHDC1L,
KIF24, KLF8, KPNA1, KRT20, KRT32, KRT33B, KRT75, LIMD1, LINC02249, LOC254896, LOC399904, LRRC14, LRRC20, LTA4H, LY86, MAB21L4, MAP6D1, MAPK3, MARS1, MAT2A, MBD3, MCPH1, MED21, MID1IP1, MLEC,
MSH6, MTF2, MTHFR, MTMR4, MUS81, MYNN, MYRF, NAT8B, NCAPH2, NECTIN1, NOL9, NPC1L1, NRG2, NRTN, NRXN2, OPA1, OPRPN, OR10C1, OR12D2, OR1A1, PAK2, PAPOLG, PAPSS2, PARP12, PDE8A,
PEAK1, PFKM, PGK2, PHAF1, PI4KB, PKP4, PLA2G3, PLA2G6, POLR2H, POLR3K, POU3F4, PPM1G, PPP2CA, PPP2CB, PRAMEF11, PRDM5, PRKAG1, PRM1, PRODH2, PRPS1, PRSS1, PRSS50, PSMA1, PSMA2, PSMB5,
PTGDR, PTPN21, PTPRCAP, PTPRG, RAB11FIP5, RAB6A, RAF1, RBM8A, REM1, RET, RFPL2, RNPS1, RPL10L, RPL23A, RPL41, RPS18, RPS23, RTEL1, RTL8A, S100A6, S1PR4, SCN4A, SCN5A, SCYL2, SEMA3B,
SETD2, SFRP5, SGCD, SGF29, SH3GL1, SLC13A2, SLC13A4, SLC25A11, SLC25A3, SLC27A5, SLC35A1, SLC39A2, SLC7A6, SMARCC2, SMARCD1, SNAP91, SNORA21, SNX1, ST8SIA2, STAT2, STX10, STX12, SUCLG2, SYF2, SYNGR1,
SYT1, TACC1, TASOR2, TCAP, TCN2, TFDP3, THAP11, TIA1, TIAM1, TIMCC, TINF2, TM9SF1, TMEM259, TNFSF8, TNK2, TNS2, TOP6BL, TOX4, TPSG1, TRIM21, TRIM48, TRPC7, TSC22D3, TSPOAP1, TTC22,
TUBB1, TUBGCP2, TUBGCP3, UBA3, UMPS, UNG, UPP1, USP39, UXS1, VIPR1, VLDLR, VWA1, VWA7, WDR4, ZGPAT, ZMYM3, ZMYM4, ZNF202, ZNF35, ZNF408, ZNF613, ZNF770, ZNHIT6, ZPR1, ZZEF1
